Set: Up-regulated Genes In Corrected NPCs Vs HD NPCs GSE93767
Species: Mus musculus
Database: Enrichr library HDSigDB Mouse 2021
Study: GSE93767
Set type: gene signatures collected for Huntington's disease research
Resource: https://www.hdinhd.org/

Genes (9):
- Adgrb3 (adhesion G protein-coupled receptor B3)
- Alx1 (ALX homeobox 1)
- Apoe (apolipoprotein E)
- Begain (brain-enriched guanylate kinase-associated)
- Gabra5 (gamma-aminobutyric acid type A receptor subunit alpha 5)
- Nek11 (NIMA (never in mitosis gene a)-related expressed kinase 11)
- P4htm (prolyl 4-hydroxylase, transmembrane (endoplasmic reticulum))
- Slitrk2 (SLIT and NTRK-like family, member 2)
- Slitrk4 (SLIT and NTRK-like family, member 4)
